VPS4A
Homo sapiens, Harmonizome dataset LINCS L1000 CMAP CRISPR Knockout Consensus Signatures

vacuolar protein sorting 4 homolog A (S. cerevisiae). The protein encoded by this gene is a member of the AAA protein family (ATPases associated with diverse cellular activities), and is the homolog of the yeast Vps4 protein. In humans, two paralogs of the yeast protein have been identified. The former share a high degree of aa sequence similarity with each other, and also with yeast Vps4 and mouse Skd1 proteins. The mouse Skd1 (suppressor of K+ transport defect 1) has been shown to be really an yeast Vps4 ortholog. Functional studies indicate that both human paralogs associate with the endosomal compartments, and are involved in intracellular protein trafficking, similar to Vps4 protein in yeast. The gene encoding this paralog has been mapped to chromosome 16; the gene for the other resides on chromosome 18. [provided by RefSeq, Jul 2008] (NCBI Entrez Gene Database, 27183)

Link: https://ncbi.nlm.nih.gov/gene/27183
Set type: gene perturbation
Association: gene-gene associations by differential expression of gene A following perturbation of gene B
Measurement: gene expression by L1000 assay

Increased expression (250):
S100A9, S100A8, LTF, LCN2, GPRC5A, CXCL8, ANXA3, STEAP1, DEFB1, TFPI2, XIC, HSPA1A, SERPINB2, RGS4, S100A2, CX3CR1, KIF5C, AK4, HOXB2, TPM4, MME, SCGB2A1, IFRD2, CCL20, TIMM9,
CSTA, ANXA1, ADI1, MYO1C, IFI16, PDGFC, SLPI, MRPS16, ADGRL2, ALOX5AP, FERMT2, AHNAK2, CFB, RPS5, BASP1, NEFH, ALDH1A3, POLE2, VTCN1, KLK10, RGL1, TNFSF4, MMP9, IDI1, ID2,
WFDC2, RIN2, HDAC9, KCTD12, SAT1, LAMTOR5, FLRT3, PCLAF, TIMM22, COL6A3, FPR1, KRT14, S100A12, PRKAR2B, DENND2D, CLIC5, MNAT1, CFI, BBOX1, TSPAN1, TRIP6, TRIM29, ELK3, MUC16, GRB7,
IFI44, STXBP6, SKAP2, IFI27, JPT1, MS4A6A, SNHG32, SLC4A4, APOC1, AKAP12, FRMD4B, CKS2, ARMCX2, KLK8, G0S2, FJX1, HTR3A, ME2, KLK11, NME1, PSTPIP2, ID3, BCHE, OXA1L, PPBP,
GDPD5, PLEKHJ1, PLOD2, CNTN1, HINT1, YTHDF1, LMO2, KLK7, CAMP, CCN2, BNC2, SYNGR3, ARHGAP29, BCL2A1, LST1, PFKP, GJA1, KRT5, DNAJB9, CHST15, CYP4B1, TM4SF1, RGS10, C1orf54, CCNG1,
HCK, LPAR1, LYRM4, IFIT1, PERP, THBS1, PSMA3, CD14, TJP2, CPVL, TXN, CASP4, P4HA1, RPA3, GPX1, CIB1, CIAO3, CAV1, AQP9, FOLR1, DPH5, CXCL13, CDH18, SC5D, DIMT1,
CHORDC1, SERPINH1, NME4, BAZ1A, CLNS1A, CD59, TYROBP, MGAT2, NCF2, NRN1, CXCL1, TBC1D9, ARID4A, FLRT2, CD300A, LOXL2, FN1, RAB32, DEFA4, ZNF239, B4GALT5, CILP, DDX10, IL32, RHOB,
FPGS, EYA2, FKBP14, ISG20, OPTN, ZNF91, CDH3, MAPT, NXN, HP, PRMT5, LAMC2, LZTS3, NRIP3, TARBP1, NCK1, DNMT3A, HSPA6, MAT2B, MSLN, OSMR, TAGLN2, EIF3M, PLBD1, IMPDH2,
RELN, APEX1, PEA15, MZT2A, LYPLA1, SRGN, TACSTD2, TRIP10, RAP1B, RNASE6, NVL, SRPX2, EVI2A, BBOF1, ACOT9, GMFB, FBXO2, TNFSF10, DLD, SV2B, NUP210, CCNA2, S100A7, SH3GLB1, GUSBP3,
NOX4, TAGLN3, PGK1, HSD17B11, MEIS1, PPA1, FZD4, MRPL19, RPL39L, SLC44A4, SPR, PCOLCE2, STRN3, GLOD4, QDPR, PRKCQ, NME5, FCER1G, POLR3D, ATP5F1C, MRPS7, WWC1, HEATR1, ATP5MC3, RRAS2

Decreased expression (249):
USP7, DLK1, RPS4Y1, FGFR3, IGFBP5, CASP2, AKR1B10, FOXF1, MGP, TFF1, FOSB, IGFBP2, SPINK1, EIF1AY, TBX3, CPA3, GSTA1, ABAT, CLU, KDM5D, MMP1, PDXDC1, APOLD1, SH3BP4, CHP1,
HMGCS2, PRDX2, GLG1, ABCC3, PDGFD, CD40, SLC7A5, RNF128, CA2, TFF3, ABCC5, PLXND1, FZD5, XYLT1, EPHX1, GSN, TBL1X, TLE4, RABEP2, GPRC5B, OLFM4, PUF60, CEACAM6, VWF, KRT13,
TST, CEACAM5, PAN2, FGFR1, ATMIN, HSD17B2, MAP7, EFHD1, EIF5A, ADCY9, TM9SF3, JCHAIN, MXI1, TPSAB1, NTS, FGF9, PHACTR2, CDK5RAP3, RAP2A, CPT1A, TNFRSF17, PTCH1, ACTN4, DACH1, ELP1,
NES, AKR7A2, SIDT2, NPTX2, ABCC1, CNOT4, PLPP3, GRB14, CXCR4, G6PD, ELF5, GPC3, GCLC, ZCCHC14, WNK1, SCRIB, MAN2A1, HNRNPA3, SFRP1, CREB3L2, CDH17, CHKB, DDX3Y, BRD2, IARS2,
DUOX2, PIP4K2C, H1-0, TENT5A, TOB1, ERMP1, REG3A, ITM2C, PPFIBP2, TRPA1, AKR1C3, HDAC1, MPHOSPH9, KCTD5, CTCF, CES1, EPS8, AQP3, PRKDC, CX3CL1, FRY, CDIPT, PRTN3, LITAF, MINK1,
SIRT3, UPF3A, AMMECR1, COQ8A, MDC1, HEPH, CFD, AARS1, UPK1A, RBM34, GSTT1, IGFBP4, BICRAL, EFNB2, TPP1, DHRS11, CYP3A5, DDIT3, SERINC5, WEE1, DYNC1LI2, FGF13, SI, BAMBI, PAPSS1,
RRN3, PCSK5, SALL1, CDK19, PRKCSH, ISYNA1, SMARCC2, CLCN3, ACP5, MMP3, RETREG2, SRSF4, ZZEF1, COL4A3, RRBP1, PMP22, CYP2B6, CYBA, PTPRD, TSPAN7, SCD5, FOCAD, SLC26A3, SDF4, BTG1,
RASA4, WFDC1, TSC22D2, UGT2B15, TIAM1, PLPP1, GATA3, DIAPH2, MYO1D, NCAM1, MAGED1, NTRK2, EIF2S3, ATP10D, GSE1, CHD4, DNAJA3, TIE1, PIN1, SNRNP200, JADE2, PIGT, LANCL1, ACSM3, MARCHF8,
ADIRF, ATP2A2, BPGM, CDC45, ADH1C, SACM1L, TPD52, ADGRF5, MBNL2, UGT2B17, EGR3, LPCAT1, MFGE8, KRT20, ESYT1, ARID1A, ZDHHC6, ANO10, MMP2, TXNIP, FABP1, HMGN5, CEP350, SLC37A4, MAP3K5,
ARIH1, CDH1, F3, SFTPA2, HPGD, RAB11FIP1, FMO3, LTBP2, HNRNPU, CYP2E1, ARNT2, PLAGL1, ABCC10, WDTC1, MXRA5, ALDOB, MID1, USP47, ZBTB18, GOLGA8A, SELENOP, TMEM255A, CYB5R3, ROPN1B
